Organism: Homo sapiens
Source: Enrichr library LINCS L1000 Chem Pert
Set type: genes differentially expressed after treatment with a drug or compound
Resource: https://clue.io/

Up-regulated or higher (10):
- ADH5 (alcohol dehydrogenase 5 (class III), chi polypeptide)
- AP1M2 (adaptor related protein complex 1 subunit mu 2)
- ARL6IP1 (ARL6 interacting reticulophagy regulator 1)
- ATOX1 (antioxidant 1 copper chaperone)
- BNC2 (basonuclin zinc finger protein 2)
- CACNG4 (calcium voltage-gated channel auxiliary subunit gamma 4)
- CAND1 (cullin associated and neddylation dissociated 1)
- ERBIN (erbb2 interacting protein)
- LCK (LCK proto-oncogene, Src family tyrosine kinase)
- LOC100507009

Down-regulated or lower (12):
GAL, ALDH7A1, ATF1, CCND1, ARID4B, IDH3A, AMIGO2, HTR5A, ATP9A, HNRNPH3, AOX1, P2RY2

Gene list: CPC003 PC3 24H-hydrocortisone-10.0
